Organism: Homo sapiens
Source: Harmonizome dataset LINCS L1000 CMAP Chemical Perturbation Consensus Signatures
Set type: small molecule perturbation
Association: gene-small molecule associations by differential expression of gene following small molecule perturbation
Measurement: gene expression by L1000 assay

Increased expression (4):
- SNAP25 (synaptosome associated protein 25)
- AKR1B10 (aldo-keto reductase family 1 member B10)
- SLC37A4 (solute carrier family 37 member 4)
- E2F2 (E2F transcription factor 2)

Decreased expression (1):
TNIP1

Gene list: 2-AMINOANTHRACENE
